# Lead (II) Acetate-2 mg/kg in Saline-Rat-Kidney-28d

Organism: Rattus norvegicus
Source: Enrichr library DrugMatrix
Set type: genes differentially expressed in rat or human cells and tissues after a compound
Resource: https://ntp.niehs.nih.gov/drugmatrix/

Up-regulated or higher (304):
Ddx1, Prdx2, Akr7a3, Rps5, Amfr, Hnrnpk, Ap2m1, Selenbp1, Ldhb, Atp6v0b, Rpl12, Taldo1, Jagn1, Snrpel1, Uba2, Ypel4, Ugdh, Agrn, Rfng, Kcna2, Fnbp4, Klhdc8a, Kmo, Ctsh, Dynll1,
Rarres2, Septin4, Rnf166, Sar1b, Rps3a, Srp72, Sft2d2, Wdr83os, Ciapin1, Lcn2, Lrpap1, Rsad2, Sc5d, Gnpnat1, Aif1, Wdr1, Vegfa, Rfk, Gsr, Tsen34, Sulf2, Plpp2, C18h18orf32, UGT1A6, Ldha,
Capg, Tyrobp, Osbpl9, Selenof, Uqcrh, Psma2, Tubb4b, Rps10, Zfp180, Fbln5, Cd63, Slc31a2, Cxcl10, Hprt1, Nme2, Mif, Pdcd6, Prelid1, RT1-Da, Rps11, Rpl10, Ctsl, Skap2, Wdr13, Rbis,
Med20, Ankrd10, Clec4a3, Tagln2, Umod, Cisd2, Cyp4a8, Shank3, Cxxc5, Psme1, Sirt7, Rassf5, Gstt3, Slc25a45, LOC302085, Lactb2, Nqo1, Tmed2, Sert1, Prkab1, Ccl5, Bcap31, Ugt2b7, Hmgn1, Sod2,
Nptn, Npm1, Optn, Zfx, Lsm14a, Slc22a18, Nnt, Atp5f1a, Ccl6, Rnaset2, Prkci, Reep6, Cdc42, S100a4, Mgat4b, Gars1, Mdh1, Cmtr1, Tmem205, Cyb5a, Sorbs1, Prp2, Mrps25, Tfrc, St3gal6,
Zfp36l1, Rpl32, Ethe1, Cdv3l1, Echdc2, Trappc2, Mrps30, Abcc4, Gp2, Shisa5, Gstp1, Ndufs2, Hsd17b1, Tmed7, Sec11a, Hpgd, Cpt1a, Uqcrc2, LOC685548, Gpnmb, Btbd1, Krcc1, Gpx2, Fxyd2, Zfand6,
Wfdc2, Cltc, Ran, Klk1b3, Retsat, Tspan3, Pecr, Gal, Fbxw5, C1qbp, Mal2, Rpl29, Mat2b, Sephs2, Snx2, Adamts1, Ankrd13c, Papss1, Gbe1, Oasl, Vps29, Cxcl11, Nfe2l2, Pdlim4, Arl8b,
Mrfap1, Tnfrsf12a, Ninj1, Ebpl, Aldh6a1, Bzw1, Nedd4, Dusp3, Lrpprc, Bdh2, Cstb, Mrpl28, Rps8, Dnajb3, Ndufa3, Atp5f1c, Clu, Mob4, Cdc50a, Lmbrd1, Havcr1, Hypk, Kdelr2, Cib1, Sub1,
Ankmy2, Sumo3, Rpl23, Manf, Chmp5, Kifap3, Apoe, Hmgn3, Eef1b2, Scnm1, Ndrg1, Usp14, Acsl4, Gsta2, Sptbn1, Tmem50a, Lyz2, Slc16a1, Cltrn, Ndufb11, Cr1l, Ephx1, Pts, Acta2, Rnf128,
Gstm1, Gsta3, Gnb1, Arid2, Abcb10, Snrnp200, Rbbp7, Abcc2, Tmem176a, Ldhal1, Acaa1b, Rps19, Tbca, Hmox1, Plac8, Ren, Pacc1, Calm2, Itpa, Ndufb7, Lamp1, Stard7, Rps17, Tpm4, Afg3l2, B3GNT1,
Vim, Sostdc1, Rnf7, Rpl39, Tmt1a, G6pd, Zc3h15-ps3, Enpep, Sf3b2, Rangrf, Mgst1, Rhoc, Vrk3, Akr1b15, Mgmt, Rps20, Selenoh, Srxn1, Nrbp2, Tmed9, Ptgr1, RGD1564906, Ltap1, Pfas, Inmt,
Cbfb, Lgals3, Clcnka, Slc40a1, Ubr7, Atp6ap2, Fmo3, F3, Ptpn21, Psmb3, Fh, Pgrmc1, Prdx1, Pcbp1, Pbld1, Phlda1, Rere, Smad5, Fth1, Ccng1, Churc1, Mrpl17, Dcn, Atp5pb, Rack1,
Txn1, Spns1, Ccl2

Down-regulated or lower (296):
Ccn2, Otud4, Atp2b1, Glmp, Ipmk, Adtrp, Mims1, Rps6, Cwc27, Slc38a2, Btbd2, Cryab, Cisd3, Rida, Azgp1, Acsm2, Slco1a8, Acox1, Rdh16, Dio1, Tor1aip1, Zfp541, Selenop, Dus1l, Psat1,
Slc25a10, Nlrp6, Tns1, Defb1, Gprc5c, Fahd2a, Cox7b, Ppp1r1a, Urod, Glod5, Gatm, Cmbl, Usp2, Cth, Avpr2, Snw1, Ndufb10, Tob2, Ammecr1l, Sypl1, Bckdhb, Plpp6, Pcca, Prlr, Pals1,
Tmem50b, Nit1, Gucy1b2, Slc7a12, Rpsa, Cryz, Egf, Tmlhe, Mapt, Serping1, Tln1, Epcam, Pccb, Tmem256, Ddc, Hadh, Nap1l4, Slc27a2, Crem, Ehhadh, Thnsl2, Col4a1, G6pc1, Rab29, Scrn2,
Proc, Atp1b1, Cpd, Slc6a8, H1f0, Igfbp5, Ranbp1, Ppfia4, Camk2n1, Ndufs7, Khk, Anpep, Slc37a4, Adh1c, Atp5mc3, Dpp4, LOC690109, Slc25a33, Gng13, Cdo1, Macrod1, Pdcd7, Bckdk, Mtarc2, Cubn,
PTHR1, Kifc1, Mrpl43, Mtus1, Ezr, Spp1, Ipo7, Haao, Chkb, Osgin1, Tnfrsf11b, Phpt1, Trap1, Dao, Prkar2a, Fmo1, Eef2, Sgta, Mccc1, LOC103690178, Hp1bp3, Alad, Cyb5b, Dmgdh, Ctbp1,
Sdhb, Use1, Slco1a1, Oplah, Tsc22d3, Bmal1, Abhd14b, Acadm, Galnt2, Rab17, S100a1, Ca2, Slc22a1, Atp5po, Ahcy, Ptcd3, Glul, Cndp1, Pttg1ip, Cdhr5, Suclg1, Clpx, Hnmt, Iah1, Igfbp3,
Abhd17c, Abhd14a, Shmt2, Nr1h4, Dlc1, Crat, Cxcl12, Stau1, Bri3, Dpp7, Tmem252, Klf9, Slc4a4, Pnrc1, Tst, Cbs, Mpst, Vdac2, Clk4, Smagp, Klf15, Fbp1, Med23, Mgll, Spp2,
Vapb, Hao2, Slc19a1, Slc6a18, Pgk1, Plpp3, Aspa, Chd1l, Pawr, Acss2, Eif4g2, Nat8f3, Galnt11, Man2c1, Idh3g, Snx3, Prss8, Nit2, Lrp2, Ptgds, Pth2r, Herpud1, Slc25a4, Upb1, HIST1H4B,
Per1, Etnk1, Ldhd, LOC494529, Depp1, Prodh1, LOC120101643, Kiaa1191, Apcs, Dusp7, Niban2, Prph, Ephx2, Rin2, Ggh, Pyroxd2, Tsc22d1, Cisd1, Papss2, Srrm2, Cops4, Ppp1r1b, Tmem14c, Hadhb, Gldc,
Cmc1, Maf, Txnip, Echs1, Aspg, Tff3, Tpcn1, Hbs1l, Aadat, Pah, Coa5, Fmc1, Nrep, Orai1, Slc3a1, Acy1, Cx3cl1, Wsb2, Nlgn2, Slc29a3, Acadvl, Pck1, Fhl1, Sdcbp, Zeb1,
Zfp354a, Tcp1, Comt, Atp5f1d, Slc22a2, Acp5, Hpn, Furin, Hdac6, Nherf1, Smpd1, Slc25a30, RGD1561181, Minpp1, Cyp2e1, Ctdsp1, Grhpr, Espn, Aldh3a2, Tcea3, Gclc, Cox5a, Eci3, Gamt, Resf1,
Slc45a3, Epb41l5, Psmb7, Dcxr, Ces1c, Csrp1, Nt5e, Xylb, Tatdn2, Cpt1b, Pnp, Atp5mc2, Odc1, Fahd1, Cotl1, Hspa8, Pigr, Hspbap1, Calm3, Slc39a8, Ndufb8
